Organism: Homo sapiens
Source: Harmonizome dataset CMAP Signatures of Differentially Expressed Genes for Small Molecules
Set type: small molecule perturbation
Association: gene-small molecule associations by differential expression of gene following small molecule perturbation
Measurement: gene expression by microarray

Increased expression (100):
- ABCG2 (ATP binding cassette subfamily G member 2 (JR blood group))
- ADAM23 (ADAM metallopeptidase domain 23)
- AK2 (adenylate kinase 2)
- ALPK1 (alpha kinase 1)
- ANP32A-IT1 (ANP32A intronic transcript 1)
- ARSD (arylsulfatase D)
- ATF7IP2 (activating transcription factor 7 interacting protein 2)
- ATM (ATM serine/threonine kinase)
- BEGAIN (brain enriched guanylate kinase associated)
- BMP4 (bone morphogenetic protein 4)
- C22orf46P (chromosome 22 open reading frame 46, pseudogene)
- CACNG1 (calcium voltage-gated channel auxiliary subunit gamma 1)
- CCDC71 (coiled-coil domain containing 71)
- CDK13 (cyclin dependent kinase 13)
- CHST4 (carbohydrate sulfotransferase 4)
- CLCN7 (Cl-/H+ antiporter 7)
- COL9A3 (collagen type IX alpha 3 chain)
- COX6A2 (cytochrome c oxidase subunit 6A2)
- CSNK1G1 (casein kinase 1 gamma 1)
- CUZD1 (CUB and zona pellucida like domains 1)
- DNAI4 (dynein axonemal intermediate chain 4)
- DNAJB5 (DnaJ heat shock protein family (Hsp40) member B5)
- DOCK5 (dedicator of cytokinesis 5)
- DYM (dymeclin)
- ECE1 (endothelin converting enzyme 1)
- EMID1 (EMI domain containing 1)
- ESR1 (estrogen receptor 1)
- ETV1 (ETS variant transcription factor 1)
- EXOG (exo/endonuclease G)
- FGFR2 (fibroblast growth factor receptor 2)
- FLJ21369
- FLOT1 (flotillin 1)
- FLVCR2 (FLVCR choline and putative heme transporter 2)
- GABRA5 (gamma-aminobutyric acid type A receptor subunit alpha5)
- GABRR2 (gamma-aminobutyric acid type A receptor subunit rho2)
- GINS4 (GINS complex subunit 4)
- GJA8 (gap junction protein alpha 8)
- GK (glycerol kinase)
- GLB1L (galactosidase beta 1 like)
- GNL3L (G protein nucleolar 3 like)
- GPM6A (glycoprotein M6A)
- GPR15 (G protein-coupled receptor 15)
- GPR85 (G protein-coupled receptor 85)
- H4C6 (H4 clustered histone 6)
- HECW1 (HECT, C2 and WW domain containing E3 ubiquitin protein ligase 1)
- HLA-DQB1 (major histocompatibility complex, class II, DQ beta 1)
- IL22 (interleukin 22)
- ITGA2B (integrin subunit alpha 2b)
- ITIH2 (inter-alpha-trypsin inhibitor heavy chain 2)
- KCNAB1 (potassium voltage-gated channel subfamily A regulatory beta subunit 1)
- KIAA0319L (KIAA0319 like)
- KLHL22 (kelch like family member 22)
- LRRC37A3 (leucine rich repeat containing 37 member A3)
- MAP2K5 (mitogen-activated protein kinase kinase 5)
- MAPK7 (mitogen-activated protein kinase 7)
- MCF2L (MCF.2 cell line derived transforming sequence like)
- MLXIP (MLX interacting protein)
- NAB2 (NGFI-A binding protein 2)
- NCOR2 (nuclear receptor corepressor 2)
- NLE1 (notchless homolog 1)
- NOX1 (NADPH oxidase 1)
- NPR2 (natriuretic peptide receptor 2)
- OMG (oligodendrocyte myelin glycoprotein)
- PFKFB4 (6-phosphofructo-2-kinase/fructose-2,6-biphosphatase 4)
- PMS2P3 (PMS1 homolog 2, mismatch repair system component pseudogene 3)
- POU2F3 (POU class 2 homeobox 3)
- PPP2R2B (protein phosphatase 2 regulatory subunit Bbeta)
- PRDX2 (peroxiredoxin 2)
- PTCRA (pre T cell antigen receptor alpha)
- RAB40B (RAB40B, member RAS oncogene family)
- RANBP1 (RAN binding protein 1)
- RAPGEF5 (Rap guanine nucleotide exchange factor 5)
- RNF125 (ring finger protein 125)
- RPL10 (ribosomal protein L10)
- RUNX1 (RUNX family transcription factor 1)
- SCN4A (sodium voltage-gated channel alpha subunit 4)
- SEMA4A (semaphorin 4A)
- SLC16A5 (solute carrier family 16 member 5)
- SLC24A1 (solute carrier family 24 member 1)
- SMG7 (SMG7 nonsense mediated mRNA decay factor)
- SOCS3 (suppressor of cytokine signaling 3)
- SPON1 (spondin 1)
- SRSF7 (serine and arginine rich splicing factor 7)
- TAOK2 (TAO kinase 2)
- TAS2R1 (taste 2 receptor member 1)
- TBXT (T-box transcription factor T)
- TLK1 (tousled like kinase 1)
- TRIM66 (tripartite motif containing 66)
- TSPAN32 (tetraspanin 32)
- UNC93B1 (unc-93B1 regulator of TLR signaling)
- WDR62 (WD repeat domain 62)
- WSB1 (WD repeat and SOCS box containing 1)
- XAF1 (XIAP associated factor 1)
- YIPF4 (Yip1 domain family member 4)
- ZBTB33 (zinc finger and BTB domain containing 33)
- ZC2HC1C (zinc finger C2HC-type containing 1C)
- ZNF235 (zinc finger protein 235)
- ZNF510 (zinc finger protein 510)
- ZNF652 (zinc finger protein 652)
- ZXDB (zinc finger X-linked duplicated B)

Decreased expression (98):
- TRANK1 (tetratricopeptide repeat and ankyrin repeat containing 1)
- BTC (betacellulin)
- FBXO2 (F-box protein 2)
- TUBB2B (tubulin beta 2B class IIb)
- HPN (hepsin)
- POMT2 (protein O-mannosyltransferase 2)
- IL11RA (interleukin 11 receptor subunit alpha)
- ARHGEF1 (Rho guanine nucleotide exchange factor 1)
- HOXA4 (homeobox A4)
- HOXA1 (homeobox A1)
- AK5 (adenylate kinase 5)
- MUC3A (mucin 3A, cell surface associated)
- LYPLA2P1 (LYPLA2 pseudogene 1)
- EGLN3 (egl-9 family hypoxia inducible factor 3)
- TCTN2 (tectonic family member 2)
- LOC257152
- TRPV1 (transient receptor potential cation channel subfamily V member 1)
- SMR3A (submaxillary gland androgen regulated protein 3A)
- PDE12 (phosphodiesterase 12)
- PRKAR2B (protein kinase cAMP-dependent type II regulatory subunit beta)
- GNG4 (G protein subunit gamma 4)
- CDHR2 (cadherin related family member 2)
- NPIPB15 (nuclear pore complex interacting protein family member B15)
- ERN2 (endoplasmic reticulum to nucleus signaling 2)
- EGF (epidermal growth factor)
- ZNF668 (zinc finger protein 668)
- SSBP3 (single stranded DNA binding protein 3)
- DMTN (dematin actin binding protein)
- ARHGAP10 (Rho GTPase activating protein 10)
- GABRA2 (gamma-aminobutyric acid type A receptor subunit alpha2)
- H4C4 (H4 clustered histone 4)
- FCGR2A (Fc gamma receptor IIa)
- CRYGC (crystallin gamma C)
- FGL1 (fibrinogen like 1)
- EXD3 (exonuclease 3'-5' domain containing 3)
- PDE8B (phosphodiesterase 8B)
- ZNF862 (zinc finger protein 862)
- GAS2 (growth arrest specific 2)
- SCARA3 (scavenger receptor class A member 3)
- ADGRB2 (adhesion G protein-coupled receptor B2)
- CYP17A1 (cytochrome P450 family 17 subfamily A member 1)
- PTGFR (prostaglandin F receptor)
- OR1D2 (olfactory receptor family 1 subfamily D member 2)
- HMGB3P1 (high mobility group box 3 pseudogene 1)
- PER3 (period circadian regulator 3)
- DNM3 (dynamin 3)
- HSD17B8 (hydroxysteroid 17-beta dehydrogenase 8)
- MNX1 (motor neuron and pancreas homeobox 1)
- RBM38 (RNA binding motif protein 38)
- IFT54 (intraflagellar transport 54)
- ELMO3 (engulfment and cell motility 3)
- ST6GALNAC2 (ST6 N-acetylgalactosaminide alpha-2,6-sialyltransferase 2)
- KIFC3 (kinesin family member C3)
- DGKE (diacylglycerol kinase epsilon)
- MYL5 (myosin light chain 5)
- DNAAF11 (dynein axonemal assembly factor 11)
- PAIP2B (poly(A) binding protein interacting protein 2B)
- MOXD1 (monooxygenase DBH like 1)
- LYPD1 (LY6/PLAUR domain containing 1)
- CBX8 (chromobox 8)
- MICOS10P1 (MICOS10 pseudogene 1)
- PID1 (phosphotyrosine interaction domain containing 1)
- TEX15 (testis expressed 15, meiosis and synapsis associated)
- TMEM8B (transmembrane protein 8B)
- ARF5 (ARF GTPase 5)
- HAMP (hepcidin antimicrobial peptide)
- NPY1R (neuropeptide Y receptor Y1)
- MRPL44 (mitochondrial ribosomal protein L44)
- C1QTNF1 (C1q and TNF related 1)
- H4C5 (H4 clustered histone 5)
- CYP1A1 (cytochrome P450 family 1 subfamily A member 1)
- H3C1 (H3 clustered histone 1)
- KCNMB4 (potassium calcium-activated channel subfamily M regulatory beta subunit 4)
- DBNDD1 (dysbindin domain containing 1)
- AADAC (arylacetamide deacetylase)
- KLHL36 (kelch like family member 36)
- YY2 (YY2 transcription factor)
- FMO4 (flavin containing dimethylaniline monoxygenase 4)
- CWC25 (CWC25 spliceosome associated protein)
- CPNE7 (copine 7)
- LY86 (lymphocyte antigen 86)
- MGP (matrix Gla protein)
- CCDC85C (coiled-coil domain containing 85C)
- HOXC5 (homeobox C5)
- PARM1 (prostate androgen-regulated mucin-like protein 1)
- PRSS22 (serine protease 22)
- ARMCX4 (armadillo repeat containing X-linked 4)
- EFNA3 (ephrin A3)
- ZNF197 (zinc finger protein 197)
- NINL (ninein like)
- POM121 (POM121 transmembrane nucleoporin)
- H2BC11 (H2B clustered histone 11)
- MAPK3 (mitogen-activated protein kinase 3)
- SLC12A8 (solute carrier family 12 member 8)
- SYNE3 (spectrin repeat containing nuclear envelope family member 3)
- OLFML3 (olfactomedin like 3)
- SELL (selectin L)
- NRTN (neurturin)

Gene list: piretanide-4490
